# CPC012 PC3 6H-vu0418946-2-10.0

Organism: Homo sapiens
Source: Enrichr library LINCS L1000 Chem Pert
Set type: genes differentially expressed after treatment with a drug or compound
Resource: https://clue.io/

Up-regulated or higher (39):
AASS, ADCY2, ADD3, ADH5, AKT1, AP2S1, APOA1, APOE, BIRC2, CAV2, CBLB, CD55, COX7C, FAIM, GRN, HADHA, HEBP1, HLF, HLTF, MAIP1, PAX4, POLE2, PTK2B, RBM15B, SLC27A3,
SUB1, TAF7L, TBXA2R, TLCD3A, TRIM13, UBE2C, ZNF783, ZNF787, ZNF79, ZNHIT2, ZNHIT3, ZNHIT6, ZSCAN12, ZYX

Down-regulated or lower (31):
ASGR1, NCK2, PSME2, KCNK7, ZNF821, CDC42, RECK, TUBB6, MPP3, ZNF862, KLHL27, HSPA13, PAH, CUL4B, KCNJ13, RAI14, ZNF91, SEC61A2, NUS1P3, IL16, SNTB2, SOS2, ZNF83, NPRL3, DENR,
PGRMC1, TATDN2, BMP7, LHCGR, ASPN, MAPKAPK2
